HNF4A DEPLETION HUMAN GSE29084 CREEDSID GENE 118 DOWN
Homo sapiens, ChEA3 benchmark signatures

Content: genes that go down after a single transcription factor is knocked out, knocked down or overexpressed (GEO study)

Genes (228):
ACP6, ACTA1, ADAM19, AGO2, ALG10B, AMN1, ANKRD20A5P, ANKRD46, ANXA2P2, APAF1, APOO, ARG2, ARHGAP19, ARHGAP5-AS1, ARHGEF3, ARSI, ASB2, ATXN1, AUNIP, B3GLCT, B4GALT6, BAK1, BCAR3, BPGM, BTG2,
CA2, CAB39L, CCDC167, CCN1, CCNE2, CDC23, CDC25A, CDKN2B, CEBPZOS, CEMIP2, CENPE, CENPQ, CENPW, CEP170P1, CEP20, CHIC2, CKAP2L, CKS1B, CLDN11, CNEP1R1, COCH, CORO2B, CRLF3, CSRNP2, CTSV,
CUTC, CXCL16, CXCL8, DCP2, DDIAS, DDR1, DLGAP1-AS2, DNMT3B, DSC2, DUSP5, DUSP6, EGR1, EIF2B3, EIF5A2, ELF5, EPHA2, ETS1, FGL1, FHIP2A, FRMD6, FST, FZD5, FZD6, GEM, GEMIN2,
GGH, GK, GK3, GNAI1, GPAT3, GPN3, GPRC5A, GXYLT1, HBEGF, HERPUD2, HJURP, HK1, HS3ST3A1, HYCC2, IER2, IER3, IFFO2, IFRD1, IGFBP2, IGFBP4, IGSF8, IL11, ISL2, ISM1, ITGA1,
ITGA2, ITPKA, ITPRID2, JAG1, KCNJ10, KCTD9, KDM7A, KIF2C, KIF4A, KLHL15, KPNA5, KRT15, LCK, LIMA1, LINC00326, LINC00623, LRRC57, LSM11, MAML2, MATN3, METRNL, MFAP2, MLLT11, MMP3, MRPS6,
MTX3, MYO6, NAGS, NCAPH, NCEH1, NDE1, NDRG1, NDRG4, NECAP1, NECTIN3, NECTIN4, NEMP1, NGFR, NMB, NUF2, OIP5, OSGEPL1, OTUD3, PAQR5, PARP16, PAX6, PDGFA, PIK3CB, PIMREG, PIP4P2,
PLA2G2A, PLAUR, PMAIP1, POGLUT2, POMT1, POP1, PPM1D, PPP1R18, PRF1, PRKCD, PTCHD4, PTPDC1, PTTG1, PXN, RAB7B, RACGAP1, RBM24, RBPMS2, RCC2, RGCC, RIPPLY3, RIT1, ROCK2, RRAS2, S100A3,
S100A4, SCML1, SERPINA3, SESTD1, SGPP1, SLC16A6, SLC2A1, SLC2A14, SLC2A3, SLC35G2, SLC36A4, SLC4A11, SLC51B, SLC5A3, SLC6A14, SLC7A11, SLK, SMAGP, SMOX, SMURF2, SORBS1, SPARC, SPP1, SPRY1, SRXN1,
SS18L1, SVIP, TAF5, TAGLN3, TBCCD1, TDG, TET1, TFPI2, TGFBR3, THSD1P1, TMC7, TMEM117, TNFRSF10A, TNFRSF10D, TRIM23, TSPAN5, TSPAN8, TUBD1, TXNDC16, TXNIP, TYRO3, VPS37B, WEE1, YOD1, YRDC,
ZNF286B, ZNF680, ZNF804A
